CHD1
Homo sapiens, Harmonizome dataset LINCS L1000 CMAP CRISPR Knockout Consensus Signatures

chromodomain helicase DNA binding protein 1. The CHD family of proteins is characterized by the presence of chromo (chromatin organization modifier) domains and SNF2-related helicase/ATPase domains. CHD genes alter gene expression possibly by modification of chromatin structure thus altering access of the transcriptional apparatus to its chromosomal DNA template. [provided by RefSeq, Jul 2008] (NCBI Entrez Gene Database, 1105)

Link: https://ncbi.nlm.nih.gov/gene/1105
Set type: gene perturbation
Association: gene-gene associations by differential expression of gene A following perturbation of gene B
Measurement: gene expression by L1000 assay

Increased expression (250):
TUBB6, ASPN, AZGP1, SFRP1, CADM1, TM4SF1, FABP4, TBX3, SOX9, DCN, FN1, KRT23, LUM, PLAT, RRAGA, RNASE1, SPON2, ADH1B, GADD45A, SERPINF1, PDZRN3, ANXA5, GPNMB, MT1E, SLC30A1,
BMP4, GPX2, SLC19A2, PHLDA1, TGFBI, COL14A1, PMP22, PLK2, SNAI2, REG3A, CTSK, TOX3, GEM, LGR5, CRYAB, IFI6, TNS3, AREG, TGFBR3, MT1X, TAGLN, THBS1, CCDC92, APOD, RHOBTB3,
SIDT2, GLRX2, AMIGO2, DUSP5, MBL2, FBLN1, EFNB2, CCL20, LGALS1, TACSTD2, MMP7, GABRP, JCHAIN, REG1A, TIMP3, MIR22HG, NUDT9, GNG11, MMP1, H2AC6, MAF, NEAT1, JAG1, IL1RN, IFI27,
CYP1B1, SFRP4, ELF5, GPX3, SRPX, CLGN, DEPP1, SYNM, CD9, MT1G, PDXK, LMNA, C3, TRPS1, CKM, MXRA5, ADIPOQ, NPY1R, CCR1, CCL4, H2BC12, CFD, HSPH1, NOTCH2, MITF,
LIF, PLA2G2A, HMOX1, SPOCK1, PLIN2, SMURF2, LIPG, RIN2, CCN2, PDLIM4, IGF1, ACTG2, IDO1, OLFM4, LAMC2, MS4A4A, TCIM, PDLIM5, CNN3, COL16A1, DYNLL1, PLAU, KRT19, BIK, MCAM,
MOSPD1, MAGED1, SH3BP4, TMEM158, PDGFRL, IL1B, COL9A3, CD36, TGM2, TAX1BP3, CEBPB, MAPK6, ADO, PBX3, ADIRF, S100A2, TIPARP, MX1, CHIC2, CCNA1, CLCN4, DKK1, IGFBP6, CXCL11, SCPEP1,
DOCK4, MLPH, TGIF1, RND3, CD93, PEG10, GSDME, GREM1, G0S2, NOTCH1, ANKRD12, PAPSS1, LRRC17, TNFRSF21, KLHL21, H1-2, TFAP2A, TBC1D9, TUBB2A, QDPR, SDCBP, KRT17, MICAL2, SLC25A4, IRS1,
MAFB, NCAM1, GYG1, ZCCHC24, CHAC1, CCL8, COL6A2, CAV1, LPAR6, ELK3, IFI44L, COPS7A, CHST15, CDH1, SLCO4A1, DNAJB2, HNMT, CHN2, CHRDL1, NELL1, PHLDA2, FMOD, RELB, PLAAT3, THBD,
MIA, ZNF232, F3, ATP6V1C1, DNAJA3, TNNI2, GOLGA4, ARMCX3, POSTN, ST3GAL5, HLA-DRB1, RGL1, ABCA8, LPXN, PLD3, TSPAN4, LY96, CREB3L2, INHBB, CD163, ALOX5, CXCL5, C1QB, SERPINA3, ITGAV,
FXYD3, ACTA1, ARHGEF7, OSBPL10, ZNHIT6, MMP11, AHNAK2, HLA-DQA1, XIC, ENPP1, HSPA6, REXO2, MED13, TNFRSF12A, MFAP5, SLC7A5, C1R, H2BC5, C1S, ABCA1, ANGPTL2, PHLDA3, DPP4, TBK1, OGN

Decreased expression (250):
PSIP1, CA12, CIAO3, SORL1, MAP7, SLPI, NME4, RETREG1, NELL2, SPINK5, EMX2, GAL, AKAP8, HMGCS1, MYBL2, CA2, HOXB7, SIRT3, BIRC5, CGA, SYT1, SSBP2, GSTP1, S100A9, S100A12,
MUC4, ASF1B, BEX1, DHFR, POLR2I, PI3, ELANE, RHOB, BRCA1, HSPB1, ASCL1, RFC2, MPO, KIF20A, FBXO11, CCNA2, RASA4, LIG1, SET, DDR2, PAK1, MKI67, SPC25, NHERF1, GNAQ,
AURKB, TXN, TPM4, ELAVL1, CD200, CIT, HSDL2, SLC1A3, STX10, MAP2K6, CLNS1A, FOLR1, PAFAH1B3, DNTT, NPTX2, SPRR3, OIP5, MARCKS, ALDH5A1, FKBP5, AKR1C3, LARS1, ZNF395, CEACAM5, ARG1,
CSTA, CDT1, IFRD2, KIF23, OLFM1, RHCG, CEACAM8, HAUS4, GYPC, CCNB2, NEFM, HIGD2A, MAL, CHIT1, KIF15, PGLYRP1, DHRS2, HOXC6, ATP5MC2, ADAT1, NCAPG2, TRIM28, BCAT1, GINS3, S100A7,
GRAMD1B, CCNG1, RBM3, DDX11, CNPY3, SLC1A1, DHRS3, LILRA2, INSR, TOX, SKP2, MNDA, CEACAM7, COX6B1, PRSS21, HIP1, FLOT2, IMPA2, SNAP25, TRIP13, ALDOA, LGALS13, BAALC, HNRNPA3, AHCY,
LMNB1, SPON1, YWHAB, NQO2, SFTPB, RMND1, PITPNC1, EIF4EBP1, ABCC5, MECOM, ETFB, RNASEH2A, NPM1, FBXO5, SLC37A4, APOBEC3A, SCNN1A, WFDC2, HNRNPH3, ABCC4, CLEC11A, HAL, HBB, EPHA1, NEIL3,
TRMT2B, SPRR1A, GINS2, STXBP2, QPRT, GLTP, DEAF1, SYT17, SFTPA2, TFDP2, NREP, TYRO3, SLC2A5, DLGAP5, PBK, ADD3, PLIN3, NUSAP1, P3H2, CSPG5, SLC39A8, TRH, MXD3, PER1, BDH1,
ATP5PD, NUDT21, CBS, ANP32B, IGFBP2, UQCRH, BCL11A, CARHSP1, CDCA3, SPRR2B, STMN1, GPSM3, NDUFA7, CPT1A, ELF3, NPR3, HMMR, COL1A2, EDN3, GRAMD1C, PRPF4, E2F8, TRIM9, UQCRC2, UBXN7,
ECI1, KIF11, EPRS1, KCNJ16, FABP6, NHP2, SIGIRR, MLF1, NRN1, RAD51, SFTPC, PRG2, SELENOP, YWHAE, ACTMAP, MRPS16, POLE2, RPS14P3, MBOAT7, LMO2, MAPK14, MAZ, TCF7, SFXN1, NABP2,
OSGEPL1, GAB2, FAR2, SMARCD2, RASGRP1, ACOX2, COX4I1, RBMX, DLST, ACOT13, LY75, TP53, NCAPD2, MSLN, EIF4B, TESC, CERS6, CCDC28B, PCLAF, PSMC3, ABHD11, PUF60, BBOX1, DHTKD1, CCNF
